Gene list: benzamil-6056
Species: Homo sapiens
Database: Harmonizome dataset CMAP Signatures of Differentially Expressed Genes for Small Molecules
Set type: small molecule perturbation
Association: gene-small molecule associations by differential expression of gene following small molecule perturbation
Measurement: gene expression by microarray

Increased expression (98):
FCGR1BP, ALDH1L1, NR2F1, FLRT2, CREBBP, ATF3, ZNF224, RPL23AP32, SPAG16, SNRNP200, HROB, PCDHB12, CDH2, MBNL2, CD70, MLLT10, GNPTAB, SLC12A4, MTCP1, TNFAIP3, GNRH2, ICAM1, PRKCB, ATXN8OS, WDR55,
ADH7, WDFY3, LAMB4, SNTA1, MRPL41, TASL, ZNF646, REM1, FEZ1, ATP11A, GUK1, MCPH1, PCDHB11, NECTIN1, TCN1, PLEKHF1, TRH, OR2B2, CLEC4E, ESR2, IPCEF1, SLC13A2, PPFIBP2, PTPRN2, PDE12,
MARK4, GPM6A, TLR2, CAMK4, ELAPOR1, KIAA0485, GPRIN2, NCALD, CD248, ZMAT4, CLIC5, NOD2, KLHL24, MXD4, ST3GAL6, PPP2CB, SLC11A1, ABCB9, PRAMEF11, CASP10, GEMIN7, ATPAF2, PTK2B, SNRPN, HAO2,
LY6G6C, DENND3, CROCC, LDB2, CLEC11A, GH1, LAIR1, ICOSLG, CXCR4, LIMS2, PTCRA, FZD8, GP1BB, FBXL7, PVR, A4GALT, ARHGAP1, CLPS, OLFML2B, CD209, POLM, RANBP3, ACE2

Decreased expression (98):
- EHMT1 (euchromatic histone lysine methyltransferase 1)
- RHOBTB2 (Rho related BTB domain containing 2)
- RNF123 (ring finger protein 123)
- SLC3A1 (solute carrier family 3 member 1)
- VIPR1 (vasoactive intestinal peptide receptor 1)
- IRF2BP1 (interferon regulatory factor 2 binding protein 1)
- NPFFR1 (neuropeptide FF receptor 1)
- TNS2 (tensin 2)
- NDOR1 (NADPH dependent diflavin oxidoreductase 1)
- CDH10 (cadherin 10)
- HPN (hepsin)
- NKAIN1 (sodium/potassium transporting ATPase interacting 1)
- FAAH (fatty acid amide hydrolase)
- TRPM4 (transient receptor potential cation channel subfamily M member 4)
- DOCK4 (dedicator of cytokinesis 4)
- NOL10 (nucleolar protein 10)
- MAP2 (microtubule associated protein 2)
- CAPG (capping actin protein, gelsolin like)
- RABL6 (RAB, member RAS oncogene family like 6)
- ACTL8 (actin like 8)
- TMPRSS4 (transmembrane serine protease 4)
- ACTR8 (actin related protein 8)
- CLDN17 (claudin 17)
- RPS17P5 (ribosomal protein S17 pseudogene 5)
- NPIPB15 (nuclear pore complex interacting protein family member B15)
- ADGRG2 (adhesion G protein-coupled receptor G2)
- ZNF654 (zinc finger protein 654)
- CYP7B1 (cytochrome P450 family 7 subfamily B member 1)
- MMP3 (matrix metallopeptidase 3)
- EN2 (engrailed homeobox 2)
- IL12RB1 (interleukin 12 receptor subunit beta 1)
- SLC12A6 (solute carrier family 12 member 6)
- IFT81 (intraflagellar transport 81)
- MTNAP1 (mitochondrial nucleoid associated protein 1)
- ZNF37BP (zinc finger protein 37B, pseudogene)
- OXTR (oxytocin receptor)
- THRAP3 (thyroid hormone receptor associated protein 3)
- SNX15 (sorting nexin 15)
- FGL1 (fibrinogen like 1)
- PDE5A (phosphodiesterase 5A)
- IRX4 (iroquois homeobox 4)
- MANBA (mannosidase beta)
- FAM76A (family with sequence similarity 76 member A)
- PTPN14 (protein tyrosine phosphatase non-receptor type 14)
- PLEKHA6 (pleckstrin homology domain containing A6)
- CTSF (cathepsin F)
- PRSS22 (serine protease 22)
- ASAP1-IT1 (ASAP1 intronic transcript 1)
- PER3 (period circadian regulator 3)
- SPATA2L (spermatogenesis associated 2 like)
- BAHCC1 (BAH domain and coiled-coil containing 1)
- RHBDD3 (rhomboid domain containing 3)
- INO80D (INO80 complex subunit D)
- SLC25A23 (solute carrier family 25 member 23)
- SPINK5 (serine peptidase inhibitor Kazal type 5)
- PHEX (phosphate regulating endopeptidase X-linked)
- NNAT (neuronatin)
- ONECUT2 (one cut homeobox 2)
- C9orf40 (chromosome 9 open reading frame 40)
- ZC3H3 (zinc finger CCCH-type containing 3)
- CEACAM4 (CEA cell adhesion molecule 4)
- C5AR2 (complement C5a receptor 2)
- FMOD (fibromodulin)
- CYP17A1 (cytochrome P450 family 17 subfamily A member 1)
- OSMR (oncostatin M receptor)
- IRF1 (interferon regulatory factor 1)
- MAGEB2 (MAGE family member B2)
- ZNF532 (zinc finger protein 532)
- ADGRE5 (adhesion G protein-coupled receptor E5)
- LHX6 (LIM homeobox 6)
- TMSB15A (thymosin beta 15A)
- KCNN2 (potassium calcium-activated channel subfamily N member 2)
- NPL (N-acetylneuraminate pyruvate lyase)
- RGS20 (regulator of G protein signaling 20)
- CBL (Cbl proto-oncogene)
- CAPN5 (calpain 5)
- CCDC85C (coiled-coil domain containing 85C)
- SLN (sarcolipin)
- DES (desmin)
- SCGB2A2 (secretoglobin family 2A member 2)
- MBNL3 (muscleblind like splicing regulator 3)
- VWA1 (von Willebrand factor A domain containing 1)
- PAK6 (p21 (RAC1) activated kinase 6)
- RGS2 (regulator of G protein signaling 2)
- LMX1B (LIM homeobox transcription factor 1 beta)
- B3GALT4 (beta-1,3-galactosyltransferase 4)
- ZNF696 (zinc finger protein 696)
- TH (tyrosine hydroxylase)
- ZNF767P (zinc finger family member 767, pseudogene)
- ETAA1 (ETAA1 activator of ATR kinase)
- NUDT18 (nudix hydrolase 18)
- NR1H2 (nuclear receptor subfamily 1 group H member 2)
- YY2 (YY2 transcription factor)
- DBNDD1 (dysbindin domain containing 1)
- CA5BP1 (carbonic anhydrase 5B pseudogene 1)
- ACTG2 (actin gamma 2, smooth muscle)
- GAMT (guanidinoacetate N-methyltransferase)
- NOCT (nocturnin)
